# Temsirolimus_NCI-H1792

Organism: Homo sapiens
Source: Harmonizome dataset Tahoe Therapeutics Tahoe 100M Perturbation Atlas
Set type: drug perturbation
Association: gene-drug perturbation associations by differential expression of gene following drug perturbation
Measurement: gene expression by RNA-seq

Temsirolimus perturbation in NCI-H1792 cell line (Tahoe Therapeutics)

Increased expression (100):
CD55, SIPA1L1, GAPDH, ABTB2, SERPINE2, TFPI2, NTN4, CYP1B1, S100A6, MYC, CD44, LHFPL2, ARHGAP5, GLCCI1, ATP2B1, VIM, ABCA1, EXT1, ZC3H12C, NRG1, GFPT1, HIPK2, TM4SF1, TANC2, HIVEP2,
TGM2, BASP1, NRP1, PALM2AKAP2, DOCK5, ZMYND8, SMAD3, PLIN2, GAREM1, CXCL8, KYNU, PCNX1, ZEB2, PARP14, ZBTB38, TTC28, CALU, ANKRD28, RHCG, NUMB, PID1, NAMPT, NAV2, AHI1, PNRC1,
MAP4K4, IQGAP1, DNAJC1, IL6ST, ADNP, LAMC1, STC1, RPS21, STAT3, MAP3K5, EHBP1, FNIP2, RAB1A, ENO1, PDGFA, ADM, NR3C1, TPST1, VRK2, GDI2, ACTN4, LIFR, EIF1, EIF4G3, RARB,
TASOR2, THBD, BPTF, SP100, RNF24, ADD3, TIMP3, P4HB, SUSD6, LOX, TMEM131, PTPN12, RBMS1, IFIH1, SRGN, TNFAIP3, HIP1, OXSR1, LAMA4, MAPK8, GALNT1, ZC3HAV1, TMSB10, UBC, ARHGEF2

Decreased expression (100):
- SDK1 (sidekick cell adhesion molecule 1)
- PDE4D (phosphodiesterase 4D)
- ITPR1 (inositol 1,4,5-trisphosphate receptor type 1)
- NDRG1 (N-myc downstream regulated 1)
- GBE1 (1,4-alpha-glucan branching enzyme 1)
- SERPINE1 (serpin family E member 1)
- APBB2 (amyloid beta precursor protein binding family B member 2)
- PSD3 (pleckstrin and Sec7 domain containing 3)
- CDH13 (cadherin 13)
- COL7A1 (collagen type VII alpha 1 chain)
- AGAP1 (ArfGAP with GTPase domain, ankyrin repeat and PH domain 1)
- NHS (NHS actin remodeling regulator)
- KMT2C (lysine methyltransferase 2C)
- MECOM (MDS1 and EVI1 complex locus)
- GPC6 (glypican 6)
- RAD51B (RAD51 paralog B)
- ERRFI1 (ERBB receptor feedback inhibitor 1)
- RPS12 (ribosomal protein S12)
- JARID2 (jumonji and AT-rich interaction domain containing 2)
- ZNF804A (zinc finger protein 804A)
- RBMS3 (RNA binding motif single stranded interacting protein 3)
- FN1 (fibronectin 1)
- HSP90AB1 (heat shock protein 90 alpha family class B member 1)
- USP34 (ubiquitin specific peptidase 34)
- PRELID2 (PRELI domain containing 2)
- PCBP2 (poly(rC) binding protein 2)
- TRPS1 (transcriptional repressor GATA binding 1)
- ADAMTS6 (ADAM metallopeptidase with thrombospondin type 1 motif 6)
- ANKRD11 (ankyrin repeat domain 11)
- CFAP20DC (CFAP20 domain containing)
- TBC1D22A (TBC1 domain family member 22A)
- KCTD16 (potassium channel tetramerization domain containing 16)
- HDAC9 (histone deacetylase 9)
- UBA6 (ubiquitin like modifier activating enzyme 6)
- GALNT18 (polypeptide N-acetylgalactosaminyltransferase 18)
- TAS2R14 (taste 2 receptor member 14)
- ZBTB20 (zinc finger and BTB domain containing 20)
- SOS1 (SOS Ras/Rac guanine nucleotide exchange factor 1)
- RPL13A (ribosomal protein L13a)
- PPP1R15A (protein phosphatase 1 regulatory subunit 15A)
- MTSS1 (MTSS I-BAR domain containing 1)
- UBR5 (ubiquitin protein ligase E3 component n-recognin 5)
- PIAS2 (protein inhibitor of activated STAT 2)
- FNDC3B (fibronectin type III domain containing 3B)
- CREB5 (cAMP responsive element binding protein 5)
- FAM107B (family with sequence similarity 107 member B)
- HNRNPA2B1 (heterogeneous nuclear ribonucleoprotein A2/B1)
- MRPS6 (mitochondrial ribosomal protein S6)
- RAI14 (retinoic acid induced 14)
- SLC6A6 (solute carrier family 6 member 6)
- RPS19 (ribosomal protein S19)
- COL12A1 (collagen type XII alpha 1 chain)
- ATXN1 (ataxin 1)
- DST (dystonin)
- OGA (O-GlcNAcase)
- TNNC1 (troponin C1, slow skeletal and cardiac type)
- MCL1 (MCL1 apoptosis regulator, BCL2 family member)
- MSRB3 (methionine sulfoxide reductase B3)
- LOC112694756 (uncharaterized LOC112694756)
- CDK14 (cyclin dependent kinase 14)
- AKAP12 (A-kinase anchoring protein 12)
- HDAC4 (histone deacetylase 4)
- NAV3 (neuron navigator 3)
- YBX1 (Y-box binding protein 1)
- CMIP (c-Maf inducing protein)
- KDM3B (lysine demethylase 3B)
- FAM13A (family with sequence similarity 13 member A)
- RUNX1 (RUNX family transcription factor 1)
- MTHFD1L (methylenetetrahydrofolate dehydrogenase (NADP+ dependent) 1 like)
- JMJD1C (jumonji domain containing 1C)
- RPL12 (ribosomal protein L12)
- PAPPA (pappalysin 1)
- AUH (AU RNA binding methylglutaconyl-CoA hydratase)
- HMGA1 (high mobility group AT-hook 1)
- SNX14 (sorting nexin 14)
- DPYD (dihydropyrimidine dehydrogenase)
- IGFBP3 (insulin like growth factor binding protein 3)
- CCDC88A (coiled-coil and HOOK domain protein 88A)
- SCAPER (S-phase cyclin A associated protein in the ER)
- DIAPH2 (diaphanous related formin 2)
- DDIT3 (DNA damage inducible transcript 3)
- IMMP2L (inner mitochondrial membrane peptidase subunit 2)
- CDC73 (cell division cycle 73)
- EGR1 (early growth response 1)
- PLOD2 (procollagen-lysine,2-oxoglutarate 5-dioxygenase 2)
- GLS2 (glutaminase 2)
- PRRC2C (proline rich coiled-coil 2C)
- NAV1 (neuron navigator 1)
- LIMCH1 (LIM and calponin homology domains 1)
- ERN1 (endoplasmic reticulum to nucleus signaling 1)
- SUPT3H (SPT3 homolog, SAGA and STAGA complex component)
- KLF12 (KLF transcription factor 12)
- PRKCA (protein kinase C alpha)
- NFAT5 (nuclear factor of activated T cells 5)
- PTMA (prothymosin alpha)
- RBPJ (recombination signal binding protein for immunoglobulin kappa J region)
- FRMPD4 (FERM and PDZ domain containing 4)
- EFCAB13 (EF-hand calcium binding domain 13)
- EFL1 (elongation factor like GTPase 1)
- RICTOR (RPTOR independent companion of MTOR complex 2)
